Gene list: BRD-K01292756_-666_HEPG2_6.0_h_10.0_um
Species: Homo sapiens
Database: Harmonizome dataset LINCS L1000 CMAP Signatures of Differentially Expressed Genes for Small Molecules
Set type: small molecule perturbation
Association: gene-small molecule associations by differential expression of gene following small molecule perturbation
Measurement: gene expression by L1000 assay

Increased expression (86):
- PPP1R15A (protein phosphatase 1 regulatory subunit 15A)
- ZFP36 (ZFP36 zinc finger CCCH-type)
- FOSB (FosB proto-oncogene, AP-1 transcription factor subunit)
- WFDC1 (WAP four-disulfide core domain 1)
- RGS3 (regulator of G protein signaling 3)
- INSR (insulin receptor)
- NR4A3 (nuclear receptor subfamily 4 group A member 3)
- RGS16 (regulator of G protein signaling 16)
- HERPUD1 (homocysteine inducible ER protein with ubiquitin like domain 1)
- HES1 (hes family bHLH transcription factor 1)
- TNFAIP3 (TNF alpha induced protein 3)
- VEGFA (vascular endothelial growth factor A)
- HSPH1 (heat shock protein family H (Hsp110) member 1)
- ZC3H12A (zinc finger CCCH-type containing 12A)
- PELI1 (pellino E3 ubiquitin protein ligase 1)
- EGR3 (early growth response 3)
- FXYD6 (FXYD domain containing ion transport regulator 6)
- CXCL8 (C-X-C motif chemokine ligand 8)
- KRT7 (keratin 7)
- IER2 (immediate early response 2)
- IRAG2 (inositol 1,4,5-triphosphate receptor associated 2)
- RGS5 (regulator of G protein signaling 5)
- CD200 (CD200 molecule)
- NFKBIA (NFKB inhibitor alpha)
- ATF3 (activating transcription factor 3)
- PLN (phospholamban)
- WARS1 (tryptophanyl-tRNA synthetase 1)
- HMGCR (3-hydroxy-3-methylglutaryl-CoA reductase)
- SCGB2A1 (secretoglobin family 2A member 1)
- BTG2 (BTG anti-proliferation factor 2)
- CXCR4 (C-X-C motif chemokine receptor 4)
- MAP7 (microtubule associated protein 7)
- IGHD (immunoglobulin heavy constant delta)
- CHIC2 (cysteine rich hydrophobic domain 2)
- DDIT4 (DNA damage inducible transcript 4)
- ID2 (inhibitor of DNA binding 2)
- JUN (Jun proto-oncogene, AP-1 transcription factor subunit)
- ICAM1 (intercellular adhesion molecule 1)
- JUND (JunD proto-oncogene, AP-1 transcription factor subunit)
- LOC100505650
- CXCL9 (C-X-C motif chemokine ligand 9)
- BHLHE41 (basic helix-loop-helix family member e41)
- HMGCS1 (3-hydroxy-3-methylglutaryl-CoA synthase 1)
- XIST (X inactive specific transcript)
- BHLHE40 (basic helix-loop-helix family member e40)
- GEM (GTP binding protein overexpressed in skeletal muscle)
- PDGFRA (platelet derived growth factor receptor alpha)
- SIK1 (salt inducible kinase 1)
- MCL1 (MCL1 apoptosis regulator, BCL2 family member)
- DUSP1 (dual specificity phosphatase 1)
- BGN (biglycan)
- VWF (von Willebrand factor)
- NFIL3 (nuclear factor, interleukin 3 regulated)
- RIPK2 (receptor interacting serine/threonine kinase 2)
- IER5 (immediate early response 5)
- TFPI2 (tissue factor pathway inhibitor 2)
- RGCC (regulator of cell cycle)
- KLF10 (KLF transcription factor 10)
- HSPA1A (heat shock protein family A (Hsp70) member 1A)
- H2BC8 (H2B clustered histone 8)
- GADD45B (growth arrest and DNA damage inducible beta)
- ETS2 (ETS proto-oncogene 2, transcription factor)
- HSPA6 (heat shock protein family A (Hsp70) member 6)
- PNRC1 (proline rich nuclear receptor coactivator 1)
- EGR1 (early growth response 1)
- SPARCL1 (SPARC like 1)
- IGHM (immunoglobulin heavy constant mu)
- HLA-DPA1 (major histocompatibility complex, class II, DP alpha 1)
- C1QA (complement C1q A chain)
- JUNB (JunB proto-oncogene, AP-1 transcription factor subunit)
- DDIT3 (DNA damage inducible transcript 3)
- PTGDS (prostaglandin D2 synthase)
- 1060P11.3
- SOX17 (SRY-box transcription factor 17)
- NR4A1 (nuclear receptor subfamily 4 group A member 1)
- CCNA1 (cyclin A1)
- ZFP36L2 (ZFP36 like 2 zinc finger CCCH-type)
- RRAD (RRAD, Ras related glycolysis inhibitor and calcium channel regulator)
- TGM2 (transglutaminase 2)
- CXCL2 (C-X-C motif chemokine ligand 2)
- SRGN (serglycin)
- IRF1 (interferon regulatory factor 1)
- SERPINE1 (serpin family E member 1)
- SERPINA1 (serpin family A member 1)
- SULF1 (sulfatase 1)
- FOS (Fos proto-oncogene, AP-1 transcription factor subunit)

Decreased expression (55):
- PGK1 (phosphoglycerate kinase 1)
- ERBB3 (erb-b2 receptor tyrosine kinase 3)
- HOXC6 (homeobox C6)
- ABL1 (ABL proto-oncogene 1, non-receptor tyrosine kinase)
- ACOT9 (acyl-CoA thioesterase 9)
- ENO1 (enolase 1)
- LOX (lysyl oxidase)
- CYP1A1 (cytochrome P450 family 1 subfamily A member 1)
- GGH (gamma-glutamyl hydrolase)
- QDPR (quinoid dihydropteridine reductase)
- DCLK1 (doublecortin like kinase 1)
- PIP4K2B (phosphatidylinositol-5-phosphate 4-kinase type 2 beta)
- FABP4 (fatty acid binding protein 4)
- LAMC1 (laminin subunit gamma 1)
- HACD1 (3-hydroxyacyl-CoA dehydratase 1)
- MET (MET proto-oncogene, receptor tyrosine kinase)
- LGALS3BP (galectin 3 binding protein)
- SLC25A15 (solute carrier family 25 member 15)
- SRSF1 (serine and arginine rich splicing factor 1)
- ALOX5 (arachidonate 5-lipoxygenase)
- CD59 (CD59 molecule (CD59 blood group))
- SPTBN1 (spectrin beta, non-erythrocytic 1)
- ADH1B (alcohol dehydrogenase 1B (class I), beta polypeptide)
- GDE1 (glycerophosphodiester phosphodiesterase 1)
- FHL1 (four and a half LIM domains 1)
- VAMP3 (vesicle associated membrane protein 3)
- TRIM14 (tripartite motif containing 14)
- CDC25A (cell division cycle 25A)
- SYBU (syntabulin)
- PXMP2 (peroxisomal membrane protein 2)
- CHPT1 (choline phosphotransferase 1)
- CDC25B (cell division cycle 25B)
- NPY (neuropeptide Y)
- TCN1 (transcobalamin 1)
- RHOA (ras homolog family member A)
- GLUL (glutamate-ammonia ligase)
- PI3 (peptidase inhibitor 3)
- SLC27A2 (solute carrier family 27 member 2)
- NDUFAF3 (NADH:ubiquinone oxidoreductase complex assembly factor 3)
- SET (SET nuclear proto-oncogene)
- AKR7A2 (aldo-keto reductase family 7 member A2)
- IFITM2 (interferon induced transmembrane protein 2)
- RAD23B (RAD23 nucleotide excision repair protein B)
- ME2 (malic enzyme 2)
- STOM (stomatin)
- TMBIM6 (transmembrane BAX inhibitor motif containing 6)
- FGF13 (fibroblast growth factor 13)
- GPX3 (glutathione peroxidase 3)
- DKK1 (dickkopf Wnt signaling pathway inhibitor 1)
- C6orf62 (chromosome 6 open reading frame 62)
- IGFBP6 (insulin like growth factor binding protein 6)
- PRDX2 (peroxiredoxin 2)
- CLDND1 (claudin domain containing 1)
- BST2 (bone marrow stromal cell antigen 2)
- RBPMS (RNA binding protein, mRNA processing factor)
